Gene set: 14d ACZ
Species: Rattus norvegicus
Database: Enrichr library TG GATES 2020
Set type: genes differentially expressed in rat or human cells and tissues after a compound
Resource: https://toxico.nibiohn.go.jp/english/

Genes (125):
- Leng8 (leukocyte receptor cluster member 8)
- Nlk (nemo like kinase)
- Akr1c1 (aldo-keto reductase family 1, member C1)
- Parp14 (poly (ADP-ribose) polymerase family, member 14)
- Gse1 (Gse1 coiled-coil protein)
- Ca2 (carbonic anhydrase 2)
- Mest (mesoderm specific transcript)
- Avpr1a (arginine vasopressin receptor 1A)
- Wsb1 (WD repeat and SOCS box-containing 1)
- Cav2 (caveolin 2)
- Paip1 (poly(A) binding protein interacting protein 1)
- Pde4b (phosphodiesterase 4B)
- Hes1 (hes family bHLH transcription factor 1)
- Klf6 (KLF transcription factor 6)
- Rasgef1b (RasGEF domain family, member 1B)
- Dyrk2 (dual specificity tyrosine phosphorylation regulated kinase 2)
- LOC100912031 (uncharacterized LOC100912031)
- Ier5 (immediate early response 5)
- Atosa (atos homolog A)
- Skil (SKI-like proto-oncogene)
- Hpse (heparanase)
- Gck (glucokinase)
- Epha4 (Eph receptor A4)
- Sphk2 (sphingosine kinase 2)
- Gadd45a (growth arrest and DNA-damage-inducible, alpha)
- Tcn2 (transcobalamin 2)
- Aplp1 (amyloid beta precursor like protein 1)
- Slc25a15 (solute carrier family 25 member 15)
- P2rx5 (purinergic receptor P2X 5)
- Tifab (TIFA inhibitor)
- Ddit4 (DNA-damage-inducible transcript 4)
- Zswim6 (zinc finger, SWIM-type containing 6)
- Cited2 (Cbp/p300 interacting transactivator with ED-rich tail 2)
- Tsc22d3 (TSC22 domain family, member 3)
- Myc (MYC proto-oncogene, bHLH transcription factor)
- Fabp4 (fatty acid binding protein 4)
- Ier3 (immediate early response 3)
- Foxo3 (forkhead box O3)
- RGD1559600 (RGD1559600)
- Acp5 (acid phosphatase 5, tartrate resistant)
- Bcl6 (BCL6, transcription repressor)
- Tet3 (tet methylcytosine dioxygenase 3)
- Akap8l (A-kinase anchoring protein 8 like)
- Klf9 (KLF transcription factor 9)
- Ppp1r3b (protein phosphatase 1, regulatory subunit 3B)
- Kcnk5 (potassium two pore domain channel subfamily K member 5)
- Huwe1 (HECT, UBA and WWE domain containing E3 ubiquitin protein ligase 1)
- Plk2 (polo-like kinase 2)
- Dab1 (DAB adaptor protein 1)
- Rasd1 (ras related dexamethasone induced 1)
- Ccnl2 (cyclin L2)
- Zfp189 (zinc finger protein 189)
- Cish (cytokine inducible SH2-containing protein)
- Tcf7l2 (transcription factor 7 like 2)
- Dmxl1 (Dmx-like 1)
- Cdc42ep3 (CDC42 effector protein 3)
- Foxa2 (forkhead box A2)
- Klf3 (KLF transcription factor 3)
- Tbc1d9 (TBC1 domain family member 9)
- Cxcl1 (C-X-C motif chemokine ligand 1)
- Glcci1 (glucocorticoid induced 1)
- Ripk4 (receptor-interacting serine-threonine kinase 4)
- Per2 (period circadian regulator 2)
- Pla2g2a (phospholipase A2 group IIA)
- Sin3a (SIN3 transcription regulator family member A)
- Proser2 (proline and serine rich 2)
- Ammecr1l (AMMECR1 like)
- Trim47 (tripartite motif-containing 47)
- Hsf2 (heat shock transcription factor 2)
- Tnfaip3 (TNF alpha induced protein 3)
- Rnf125 (ring finger protein 125)
- Pxylp1 (2-phosphoxylose phosphatase 1)
- Marveld1 (MARVEL domain containing 1)
- Ptn (pleiotrophin)
- Trib3 (tribbles pseudokinase 3)
- Irf1 (interferon regulatory factor 1)
- Gadd45g (growth arrest and DNA-damage-inducible, gamma)
- Ppargc1b (PPARG coactivator 1 beta)
- Homer1 (homer scaffold protein 1)
- Pfkl (phosphofructokinase, liver type)
- Golga4 (golgin A4)
- Zfp212 (Zinc finger protein 212)
- Atxn1l (ataxin 1 like)
- Slco1b2 (solute carrier organic anion transporter family member 1B2)
- Vbp1 (VHL binding protein 1)
- Cybb (cytochrome b-245 beta chain)
- Slc25a25 (solute carrier family 25 member 25)
- Herpud1 (homocysteine inducible ER protein with ubiquitin like domain 1)
- Apol7a (apolipoprotein L7A)
- Edem1 (ER degradation enhancing alpha-mannosidase like protein 1)
- Dtx4 (deltex E3 ubiquitin ligase 4)
- Mfsd2a (MFSD2 lysolipid transporter A, lysophospholipid)
- Sorl1 (sortilin related receptor 1)
- Rhpn2 (rhophilin, Rho GTPase binding protein 2)
- Apol9a (apolipoprotein L9a)
- Gpnmb (glycoprotein nmb)
- Slc34a2 (solute carrier family 34 member 2)
- F2r (coagulation factor II (thrombin) receptor)
- Nfil3 (nuclear factor, interleukin 3 regulated)
- Il7r (interleukin 7 receptor)
- Tmem150c (transmembrane protein 150C)
- Tle1 (TLE family member 1, transcriptional corepressor)
- Pabpn1 (poly(A) binding protein, nuclear 1)
- Zfp354a (zinc finger protein 354A)
- Hacl1 (2-hydroxyacyl-CoA lyase 1)
- Ip6k2 (inositol hexakisphosphate kinase 2)
- Rbm39 (RNA binding motif protein 39)
- LOC100910973 (uncharacterized LOC100910973)
- Tsku (tsukushi, small leucine rich proteoglycan)
- Lrp6 (LDL receptor related protein 6)
- Tnfaip2 (TNF alpha induced protein 2)
- Mgam (maltase-glucoamylase)
- Adamts1 (ADAM metallopeptidase with thrombospondin type 1 motif, 1)
- Id4 (inhibitor of DNA binding 4)
- Raph1 (Ras association (RalGDS/AF-6) and pleckstrin homology domains 1)
- Id2 (inhibitor of DNA binding 2)
- Fmo5 (flavin containing dimethylaniline monoxygenase 5)
- Ivd (isovaleryl-CoA dehydrogenase)
- Lpin1 (lipin 1)
- Slc16a10 (solute carrier family 16 member 10)
- Bcl2l11 (Bcl2-like 11)
- Pcdh18 (protocadherin 18)
- Pla2g2d (phospholipase A2, group IID)
- Il1b (interleukin 1 beta)
- Pfkfb1 (6-phosphofructo-2-kinase/fructose-2,6-biphosphatase 1)
